Organism: Homo sapiens
Source: CM4AI KOLF21J CRISPRi Gene Perturbation Atlas, Harmonizome

Up-regulated genes (227):
ABCB11, ACER3, ADAM29, ADCY10, ADGRA1, ADIPOR2, AGER, AIPL1, AKNAD1, ALX4, AMIGO3, ANKRD62, APLP2, APOB, APOBEC3H, ARL5C, ARMH2, ART1, ART5, ATP1B3, AWAT1, BARX2, BIN2, BIRC3, BMF,
BRICD5, C11orf16, C19orf67, C5AR2, C8orf48, CALHM2, CATSPER1, CCDC73, CCDC9B, CD3D, CDHR4, CERKL, CFAP107, CFHR3, CHCT1, CLDN16, CLEC12A, CLEC9A, CLIC2, CNTN6, CRYGD, CSF3R, CTAGE15, CYLC1, CYP26B1,
CYSLTR1, DES, DKK1, DNAJC11, DND1, DPP4, DRP2, DSC1, EBI3, EEF1A2, EGR2, ELOVL3, EMP1, ENTPD8, EPHB3, EZHIP, F7, FAM133A, FAM237B, FAM90A24, FAM9B, FBXO47, FCGR2B, FCN1, FGFBP1,
FKBP10, FNDC3A, FOXA1, GC, GCGR, GCM1, GFAP, GHRH, GJB4, GNAT3, GOLGA6C, GPR12, GPR176, GPR75, GRIN1, GYS2, HBA1, HCAR1, HLX, HPDL, HRH4, HS3ST6, HTR3E, IFNE, IGFBP7,
IL12RB1, IL2RA, IL33, IL37, IL5RA, IRX2, ISLR2, ITGA8, ITPKA, KCNA1, KCP, KDELR2, KLF2, KLHL27, KRT3, KRT78, KSR1, LAMB3, LMNTD1, LMOD3, LNX1, LRTM3, LTB, LYLDT1, LYZ,
MAB21L1, MAB21L3, MEF2B, MEP1A, METTL21C, MISO1, MOB4, MR1, MSLN, MSMP, MUC20, MYH15, MYL10, MYL6, NCAM1, NCF1, NDRG1, NDST4, NLRP10, NLRP6, NPFFR1, NPIPA8, NPIPB9, NR4A3, NUTM2F,
NXF2, OR13A1, OR1B1, OR2F1, P2RX6, PADI6, PAGE2B, PDCD1, PEX11G, PGC, PHOX2A, PKP1, PLAAT4, PLCD4, PLIN1, PLXNB3, PRPF38B, PRR23A, PRSS50, RAB9A, RANBP1, RFPL2, RNASE9, RP1, RTL9,
S100A5, SAMD15, SBSN, SCGB2B2, SCML4, SCN10A, SERPINA10, SHOX, SIAH1, SIGLEC16, SLC22A13, SLC22A16, SLC26A1, SLC5A7, SLITRK6, SLURP2, SMIM32, SNRNP70, SNTN, SPHKAP, SQOR, ST3GAL2, SULT6B1, SVIL, SYNE1,
SYVN1, TACR2, TAS1R1, TBPL2, TBX15, TBXT, TERB1, TEX29, THBD, THEM5, TM2D3, TMPPE, TMPRSS4, TNFRSF19, TNS3, TP53TG5, TPSB2, TSPAN6, TTC24, TYRP1, UCP1, UGT2A1, VIM, WDR44, ZC2HC1B,
ZNF132, ZNF30

Silenced gene: HMCES
